Gene set: Carboplatin-14 mg/kg in Saline-Rat-Spleen-3d
Species: Rattus norvegicus
Database: Enrichr library DrugMatrix
Set type: genes differentially expressed in rat or human cells and tissues after a compound
Resource: https://ntp.niehs.nih.gov/drugmatrix/

Up-regulated or higher (321):
Gstt3 Tmem141 Utp4 Gldc Ubr4 Ncln Mbtps1 Arhgdib Trrap Sars1 Lrp1 Nlgn2 Mgat3 Per1 Srsf5 Septin4 Rab11b Clu Adgre5 Puf60 Npy Prdx1 Hmox1 Prpf39 Dennd4b
Lrba LOC498277 Arfgef1 Sft2d1 Rps20 Rraga Psma2 Hip1r Prpf3 Tmem176a C19h1orf198 Pilrb2l2 Hnrnpa1 Katnbl1 Cp Fbln5 Map3k12 Htra1 Septin2 Gnb1 Pkdcc Pias1 Cbfb Hspa8 Myh11
LOC641523 Oxa1l Pip5k1c Fmnl1 Cavin1 Fcmr Prph Mbd3 Acta2 Spcs3 Spon2 Snx3 Lcp1 Fcgr3a Pitpnm1 LOC366772 Pxmp4 Myo9b Scn4a Psmb10 Il2rb Acp5 Glul Rpl39 Aldh3a2
Zfp414 Mfge8 Lmcd1 Tnf Atp5pb Hcfc1r1 Dstn Inhbe Arhgap27 Ptpn18 Myadm Atp5po Ghdc Mmp2 Srsf11 Mrps5 Idh3g Maf Bloc1s2 Rpl10a Nup88 Thoc5 Myh9 Fnbp4 Lyar
Clic2 Snx5 Gsta2 Strn4 Glod5 Pttg1ip Coro7 Cd40 Kmt2b Cert1 Itgb2 Brd2 Abtb2 Tln1 Usp2 Ubqln1 Cxcl10 Cd48 Cops4 Rnf114 Pnpla2 Copa Jagn1 Nedd4 Tbca
Taldo1 Tns1 Chd3 Ppm1a Impact Adprs Zfp868 Rarres2 Fermt3 Smim14 Lgals3bp Dpp7 Zfp384 Bcap31 Ripk1 Banf1 Copb2 Serpini2 Fxyd2 Hsbp1 Tagln Ctbp1 Eif3g Ncoa1 Plec
Anapc5 Tpm2 Hrk Pycard Snx2 Cnp Psmd3 Selenop Inpp5d Lage3 Tuba1b Syk Pld2 Slpi Akr1b1 Ddx27 Ppp4r3a Asic3 Il2rg Npm1 Wipf1 LOC120101643 Rps19 Hipk1 Cox5a
Arhgef7 Nptxr Vcam1 Gpnmb Cnpy3 Apoe Degs1 Ythdf3 Clec4a3 Cblb Ctsc Alpk3 Plac8 Rai14 Bri3 Clic5 Mob1a Septin1 Slc40a1 Sdcbp Inpp5b Vipr1 Ppp1cb Plcg1 Fgl2
Ptpn7 Sp140 Cd36 Vps51 RGD1561181 C17h6orf62-ps1 Serping1 Pik3cd Ctss C1qc Prr14l Fcna Col4a1 Klf4 Cd53 Psmb9 Pklr Cotl1 LOC100910973 Plaat3 Serpinb9 Atg16l1 Glmp Smad5 Dgkd
Rbm25l1 Zcchc7 Atp6v1c1 Irf5 Tpm4 Ripk3 Map2k5 Rpl29 Pnp Ctla2a Mpc1 Cxcl12 Tgfbr1 Dusp2 Chst10 Papss1 Farsb Baat Hnrnpf Rtl8a Rpl10 Faap24 Prpsap2 Lamp1 Ptpro
Psma1 Dock8 Cdc42 Ttyh3 Src Flna Yipf5 Pgghg Hck Lsp1 Ibsp Vps29 Serp1 Gda Psme1 Sh2b1 Zfp36l2 Shisa5 Pnrc1 Lyz2 Fads1 Ptprc Ets1 Tacr1 Tarbp2
C1qb S100a4 Hrg Abcc1 Ccni Lamtor1 Polr1h Adora3 Pabir1 Myo1g Shank3 Hmga2 Ppp1ca Spic Sert1 RT1-DMa Lck Psmb7 Phldb1 Cd63 Sorbs2 Ctsh Capn15 Ltbp4 Cstb
Coa4 Angel2 RT1-Da Hal Pnrc2 Mcm4 Apoa1 Mrpl32 Ldha Mag Rheb Arhgef18 Atp1b3 Prex1 LOC685020 Rassf5 Col5a1 Cops9 Asxl1 Chd4 Nisch

Down-regulated or lower (279):
Arl5c, Psmc4, Alas2, Memo1, Gabarap, Hnrnpm, Rps6, Vdac3, Tardbp, Bpgm, Txn1, Itpa, Clta, Gmfg, Csrp1, Zc3h15-ps3, Bcas2, Atg12, Atp5f1a, Rps8, Fcgrt, Tubb4b, Urod, Ccna2, Hdip1,
Nop53, Tmem14c, Sptlc1, Rbm10, Mthfd2, C1qa, Ran, Rack1, Jmjd1c, Sf3b2, Cxxc5, Snrnp27, Ddx6, Top1, Rps15, Mfn2, Kcnj8, Tmed7, Rbbp7, Cdc50a, Cisd1, Tmem50a, Vdac2, Rps10, Prr13,
Hp1bp3, Ucp2, Ywhah, Hk1, Tprg1l, Rpia, Vim, Mpp1, RGD1563521, Babam2, Ankrd13c, Nxt1, Pola2, Abcb6, Tcp11l2, Dapk1, C1h9orf40, Rpsa, Selenoh, Use1, Ypel4, Zfp36l1, Nsun2, Adss2, Prdx2,
Churc1, Fyttd1, Arl2bp, Uba2, Ybx1, Ldhal1, Ikzf5, Eef2, Mknk1, Cd37, Psmc2, Rec114, Uqcrh, Hspe1, Rps3a, Dnajc9, Gle1, Minpp1, Etf1, Ndufb8, Tmcc2, Tmpo, Clk3, Carhsp1, Hprt1,
Mrps12, Haus4, Stt3b, Ube2j2, Actl6a, Rrp7a, Cd74, Wdr13, Atp6ap2, Usp7, Atosb, Sirt7, RT1-DMb, Tmem256, Ip6k1, Hbs1l, Serbp1, Akap17a, Calm3, Sec11a, Gata1, Selenow, Mkrn1, Wbp2, Trappc2,
Anp32e, Secisbp2l, Mrpl9, Xpo7, Ubl4a, Tubb5, Msl2, Prc1, Alad, Ca2, Adsl, Acadl, Hmgn1, Nap1l1, Stmn1, Sparc, Alox15, Pts, Brk1, Tfrc, Tmod1, Rnf10, Trim27, Lyl1, Eif3h,
Ndufv2, Pck2, Commd8, H2az2, RGD1564906, Eif4a1, Rps17, Bola1, Spop, Hmgb2, Wtap, Stk10, Ap2m1, Fn3k, Fbxo7, Zfp451, Prg2, Ifrd2, Eif2s1, Slc30a9, Xpo1, Klc4, Son, Psme4, Hdac1,
Guk1, Psmd2, Clns1a, S100a9, Cdipt, Bnip3l, Psmc1, Klf6, Wdr83os, Fen1, Dnpep, Pecr, Cnot10, Arl6ip5, Sub1, Cdca8, Pdcd2, Atp5f1c, Mta2, Qki, Lsm5, Tcp1, Rpp14, Calm2, Gstp1,
Irf2bpl, Fam89b, Cdkn2c, Mier1, Raly, Nfe2, Isca1, Khk, Rpl32, Zfx, Ddx24, Rmi1, Psmb3, Mki67, Eef1b2, Rrm1, Bckdhb, Nedd4l, Cdh1, Mgp, Marcks, Tsc22d4, Arf5, Ap1s2, Abhd8,
Ndufa3, Fam174a, Emb, Mrpl28, Rnaset2, Mrps35, Kel, Macroh2a1, Psmb4, Ybx3, Mif, Cdk1, Atp6v0b, Ccz1, Cr1l, Mybl2, Cdr2, Phb2, Pip4k2a, Cdca4, Papola, Nme2, Arhgap11a, Dnajc8, Racgap1,
Abcb10, Swi5, Cul3, Klc1, Sod1, Gpcpd1, Rpl23, Nedd8, Kcna2, Psma5, Gadd45a, Amfr, Rsad2, Dhrs11, Cxhxorf38, B3GNT1, Ndufa5, Tagln2, Fech, Zfand6, Pacc1, Selenof, Ptpn6, Cenpt, Mmp14,
Tmed9, Tpt1, Hmbs, Mpst
